CPC012 PC3 24H-s1030-10.0
Homo sapiens, Enrichr library LINCS L1000 Chem Pert

Set type: genes differentially expressed after treatment with a drug or compound
Resource: https://clue.io/

Up-regulated or higher (141):
- MPIG6B (megakaryocyte and platelet inhibitory receptor G6b)
- MCTP1 (multiple C2 and transmembrane domain containing 1)
- DDX27 (DEAD-box helicase 27)
- MTERF3 (mitochondrial transcription termination factor 3)
- LSM14A (LSM14A mRNA processing body assembly factor)
- MEAK7 (MTOR associated protein MEAK7)
- MIS18A (MIS18 kinetochore protein A)
- HIGD2A (HIG1 hypoxia inducible domain family member 2A)
- TGM2 (transglutaminase 2)
- VCAM1 (vascular cell adhesion molecule 1)
- CA12 (carbonic anhydrase 12)
- ZNF816 (zinc finger protein 816)
- ERBB3 (erb-b2 receptor tyrosine kinase 3)
- CMAS (cytidine monophosphate N-acetylneuraminic acid synthetase)
- ARHGAP28 (Rho GTPase activating protein 28)
- EI24 (EI24 autophagy associated transmembrane protein)
- MTMR7 (myotubularin related protein 7)
- RIPOR1 (RHO family interacting cell polarization regulator 1)
- NUSAP1 (nucleolar and spindle associated protein 1)
- MAP2K2 (mitogen-activated protein kinase kinase 2)
- NBR1 (NBR1 autophagy cargo receptor)
- TMEM184B (transmembrane protein 184B)
- RANBP9 (RAN binding protein 9)
- CTSB (cathepsin B)
- ADIPOR1 (adiponectin receptor 1)
- CLCN7 (Cl-/H+ antiporter 7)
- BCL7C (BAF chromatin remodeling complex subunit BCL7C)
- IFNW1 (interferon omega 1)
- MT1G (metallothionein 1G)
- APOE (apolipoprotein E)
- PIGF (phosphatidylinositol glycan anchor biosynthesis class F)
- MEIS3P1 (Meis homeobox 3 pseudogene 1)
- NOTCH1 (notch receptor 1)
- NPM1 (nucleophosmin 1)
- FLJ42627 (uncharacterized LOC645644)
- PTN (pleiotrophin)
- HIGD1B (HIG1 hypoxia inducible domain family member 1B)
- CCNA1 (cyclin A1)
- DYRK2 (dual specificity tyrosine phosphorylation regulated kinase 2)
- ATXN2L (ataxin 2 like)
- DCAF11 (DDB1 and CUL4 associated factor 11)
- BZW1 (basic leucine zipper and W2 domains 1)
- KIF18B (kinesin family member 18B)
- EP400 (E1A binding protein p400)
- COPS7B (COP9 signalosome subunit 7B)
- EDDM3B (epididymal protein 3B)
- ODR4 (odr-4 GPCR localization factor homolog)
- TPI1 (triosephosphate isomerase 1)
- EPS15 (epidermal growth factor receptor pathway substrate 15)
- CEP104 (centrosomal protein 104)
- NAXD (NAD(P)HX dehydratase)
- NCR3 (natural cytotoxicity triggering receptor 3)
- DR1 (down-regulator of transcription 1)
- NR3C1 (nuclear receptor subfamily 3 group C member 1)
- MAP3K3 (mitogen-activated protein kinase kinase kinase 3)
- KRT34 (keratin 34)
- EPB41L1 (erythrocyte membrane protein band 4.1 like 1)
- EHD2 (EH domain containing 2)
- ECEL1 (endothelin converting enzyme like 1)
- PRAMEF11 (PRAME family member 11)
- H2BC4 (H2B clustered histone 4)
- DTX2 (deltex E3 ubiquitin ligase 2)
- GRK6 (G protein-coupled receptor kinase 6)
- GOLGA1 (golgin A1)
- SMC1A (structural maintenance of chromosomes 1A)
- ARID1A (AT-rich interaction domain 1A)
- SLC17A7 (solute carrier family 17 member 7)
- CEP72 (centrosomal protein 72)
- A4GALT (alpha 1,4-galactosyltransferase (P1PK blood group))
- RTN3 (reticulon 3)
- AOX1 (aldehyde oxidase 1)
- SPP1 (secreted phosphoprotein 1)
- PAGR1 (PAXIP1 associated glutamate rich protein 1)
- TOP3A (DNA topoisomerase III alpha)
- MACO1 (macoilin 1)
- GHR (growth hormone receptor)
- ASB4 (ankyrin repeat and SOCS box containing 4)
- NFIB (nuclear factor I B)
- AK2 (adenylate kinase 2)
- WASHC3 (WASH complex subunit 3)
- ABL1 (ABL proto-oncogene 1, non-receptor tyrosine kinase)
- NFKB2 (nuclear factor kappa B subunit 2)
- LAMA3 (laminin subunit alpha 3)
- L1CAM (L1 cell adhesion molecule)
- IPO13 (importin 13)
- ITSN1 (intersectin 1)
- CHRDL1 (chordin like 1)
- ETV2 (ETS variant transcription factor 2)
- DSG2 (desmoglein 2)
- HDAC6 (histone deacetylase 6)
- BATF (basic leucine zipper ATF-like transcription factor)
- RAB3GAP2 (RAB3 GTPase activating non-catalytic protein subunit 2)
- PMEPA1 (prostate transmembrane protein, androgen induced 1)
- CDK10 (cyclin dependent kinase 10)
- ITPK1 (inositol-tetrakisphosphate 1-kinase)
- SLC2A6 (solute carrier family 2 member 6)
- CASQ2 (calsequestrin 2)
- ZNF814 (zinc finger protein 814)
- PNP (purine nucleoside phosphorylase)
- RASA1 (RAS p21 protein activator 1)
- SLC35B1 (solute carrier family 35 member B1)
- MAP4K1 (mitogen-activated protein kinase kinase kinase kinase 1)
- TCP11L1 (t-complex 11 like 1)
- PDGFRA (platelet derived growth factor receptor alpha)
- CEP57 (centrosomal protein 57)
- ITPR1 (inositol 1,4,5-trisphosphate receptor type 1)
- CACNA1D (calcium voltage-gated channel subunit alpha1 D)
- TCP10L3 (t-complex 10 like 3 (pseudogene))
- GADD45A (growth arrest and DNA damage inducible alpha)
- GNB5 (G protein subunit beta 5)
- RENBP (renin binding protein)
- CCND1 (cyclin D1)
- ARMC1 (armadillo repeat containing 1)
- BMP15 (bone morphogenetic protein 15)
- HAB1
- MARS1 (methionyl-tRNA synthetase 1)
- CD58 (CD58 molecule)
- TGFBR2 (transforming growth factor beta receptor 2)
- GP6 (glycoprotein VI platelet)
- CLTA (clathrin light chain A)
- ZNF813 (zinc finger protein 813)
- TAF1A (TATA-box binding protein associated factor, RNA polymerase I subunit A)
- UGGT1 (UDP-glucose glycoprotein glucosyltransferase 1)
- FAM174C (family with sequence similarity 174 member C)
- GNAQ (G protein subunit alpha q)
- CDK13 (cyclin dependent kinase 13)
- TAF7L (TATA-box binding protein associated factor 7 like)
- UBL4A (ubiquitin like 4A)
- P4HA2 (prolyl 4-hydroxylase subunit alpha 2)
- MARF1 (meiosis regulator and mRNA stability factor 1)
- CA4 (carbonic anhydrase 4)
- OAT (ornithine aminotransferase)
- KLHL35 (kelch like family member 35)
- GNAT1 (G protein subunit alpha transducin 1)
- CCND2 (cyclin D2)
- CBFA2T2 (CBFA2/RUNX1 partner transcriptional co-repressor 2)
- GABRA6 (gamma-aminobutyric acid type A receptor subunit alpha6)
- EDA (ectodysplasin A)
- SLC5A6 (solute carrier family 5 member 6)
- TMEM97 (transmembrane protein 97)
- PDE3B (phosphodiesterase 3B)

Down-regulated or lower (167):
ELAVL1 ABCA2 CROCC ALDOA CD86 HLA-DMA FAM50A ENTPD4 ZNF589 RFX5 TCERG1 CNOT7 ACVR1 MTFR1 HROB CEACAM5 FERMT2 ABHD17A CAPN3 CCL5 DEGS1 BTN3A1 BIN1 ATP6V1D DENR
DUT ATP2A3 DYNC2LI1 KNL1 CYB561D2 COIL GDI2 USB1 CALML3 RAB21 PRR15L STAT5B AURKA FOXD2 UBE3B SOCS2 SLC25A46 BBIP1 LYRM1 BSPRY EHBP1 HTRA1 DDX4 ATRAID MYBL2
TPM1 DMAC2L HK2 GPATCH3 FBXO11 DNPH1 CASP3 EML3 DDR1 FBLN2 MAPKAPK2 CENPM CDC14A CADM4 CDT1 TIMM17B AKT3 TATDN2 GH1 NUP133 LBR ALG12 FGFR2 CENPC NIPSNAP1
SLC25A16 GFI1B DTNB OXCT1 KNOP1 SNHG32 GAPDH ILK CD6 CDKN1C DDX18 AFF1 DPY19L2P2 CDV3 ATP6V1C1 DUSP4 ADAM28 RECK BLK KDSR CACNB1 BLCAP ATXN7L1 PRKAR1B ACTR5
DAXX KNG1 LINC00574 ACSBG1 AP2S1 CDK5RAP3 FAM13A ASB1 ELF4 TP53BP2 UBE3C EVX1 ARHGAP25 CTAG2 LINC01565 URI1 ASB9 RLBP1 CHIC2 EYA2 ADCY1 MVB12B CENPE CALML4 ALOX5AP
SRC KYAT3 POLG2 IKBKB AKR1C1 AASDHPPT ACTB COMT CDC14B BHLHE40 PSG6 DICER1 EFNA4 TP53 LINC01558 EED CDKL5 METRN TOP2A C2CD2 CLEC4M SH3BP5 CACYBP AMACR DUSP3
TIPARP KCNK15 JPT2 DKK3 NALF2 CREB1 DCK TMCO1 MYL9 HOOK1 VPS72 CD84 CLEC1B CD209 CES3 HEG1 ADRB2
